TRDMT1
Homo sapiens, CM4AI KOLF21J CRISPRi Gene Perturbation Atlas, Harmonizome

Up-regulated genes (215):
A3GALT2 AAAS AADACL3 ABCA9 ABCG5 ADAMDEC1 ALDH3A1 ALDH8A1 ALPG AMPD1 ANKRD30A ANKRD40CL ANKRD53 AQP1 ARL2 ASCL2 ASCL3 ASGR2 BCL2L15 BTNL8 C10orf67 C20orf144 C3orf80 C9 CALML5
CD274 CD300A CD84 CELA1 CELF3 CFHR4 CFP CHRM1 CIMIP5 CLCA1 CLCA4 CLDN8 COPE CSMD3 CSNK2A2IP CT55 CTAGE4 CTXN3 CUTA CXCR6 CXorf65 CYP4Z1 DDTL DDX53 DHH
DHRS7 DIRAS2 DOK7 DRD5 EIF1AD EMCN ENTPD3 EPGN ERFL FAM167B FGG GALNTL5 GAMT GARIN5A GATA1 GATA3 GBX1 GNA15 GNG8 GP2 GPR26 GPR52 GRAP2 GRIN2C GSTT2
H2BC26 H4C3 HBG2 HES3 HOXB3 HUWE1 HYPK IL1A IMP3 ISLR2 ITGA8 KCNAB3 KCNE2 KLF6 KLHL20 KLK7 LGALS14 LGALS7B LILRA6 LIPN LTB4R2 LTBR LY86 LYPD5 MAJIN
MAP3K19 MARK3 MEIG1 MLLT3 MRM3 MS4A4A MT1A MUSK NANOS2 NFKBIA NKX6-1 NPBWR1 NPC1L1 NPR3 NUTM2A OC90 ODAPH OR51M1 OTOP2 OXGR1 OXT PDCD1LG2 PIN4 PKD2L1 PLB1
POLR2H PRSS50 PRTN3 PSMB6 PTGDR2 PTGS2 PTPRC RAB15 RAD51AP2 REELD1 RELN RERGL REXO2 RGCC RGL4 RGPD3 RGS4 RGS8 RGS9BP RGSL1 RIPPLY2 ROPN1B RPS9 RSPH4A SCGB1A1
SCN2B SERPINA10 SEZ6L SF3A2 SFRP5 SGCA SIGLEC9 SLC12A9 SLC15A5 SLC25A31 SLC35G6 SLC39A5 SLC5A7 SLC5A8 SLC7A6OS SLITRK1 SMIM10L1 SNAI2 SOHLH2 SOX10 SOX18 SPCS2 SPNS3 SRCIN1 SRPX2
SSTR1 ST18 SYCE3 TACR2 TAS2R1 TAS2R13 TCAF2 TGM4 TIMM23B TKTL1 TM2D3 TMEM121 TMEM273 TMEM35B TMEM45A TMEM71 TMEM89 TNS4 TP53AIP1 TPPP3 TPRX1 TRAPPC2B TRIM50 TSPAN19 TTC22
TWSG1 UGT2B7 VWA3A VWA3B WAS WASHC4 XPNPEP2 YIPF2 ZC2HC1B ZIC5 ZMYND11 ZNF35 ZNF609 ZNF878 ZSCAN10
